# Gata-4_KO_GDS4782_329_mouse_Adult heart during pressure overload

Organism: Mus musculus (genes given as human orthologs)
Source: Harmonizome dataset GEO Signatures of Differentially Expressed Genes for Gene Perturbations
Set type: gene perturbation
Association: gene-gene associations by differential expression of gene A following perturbation of gene B
Measurement: gene expression by microarray

Increased expression (255):
SIGLEC8, ITIH5, SV2B, PEDS1, CDC42BPA, RPS6KA2, DNMBP, TSPAN8, MYH7, LBP, OSBPL6, GSTA3, MS4A5, NOS1, RBP3, CCDC8, PCSK6, IER5, DGCR2, IFIT3, TRDMT1, NRG4, MPP7, ATOH1, MYOM1,
TP63, UCHL1, NEIL2, CEP97, KLK5, DNAJB1, IFT70B, PEX10, P2RX1, TFAP2B, UBE2S, ARRDC3, ANXA9, KCNJ11, TCHHL1, THBS3, SMARCC2, NOX1, HCN1, DRC9, MAPK4, TNFRSF10A, NXPH3, SMIM15, FZD8,
TDRD1, HERC6, MED18, PTS, PXMP2, MYBPC1, GGH, OAS2, ATP8A2, GABRG2, ABCA3, RNF216, CHST6, TNNT1, PLA2G4E, TIMP4, ASGR1, RHOD, DNAJC10, GABRA3, NHERF4, ALDH1A1, GRK5, CLEC4E, N4BP2L2,
RER1, MAP1B, NSA2, MEFV, LEP, PANK2, MGARP, VEGFD, BMP5, ADIPOQ, BAIAP2L1, KIF26B, SACK1A, OSTN, NEB, NCOA2, NPC1, DLG2, KPNA2, FKBP7, SNAP91, PPY, RGS16, PSMA1, ANO5,
ZBTB42, CPS1, UFC1, HDDC2, SLC15A2, SLC7A1, AGMO, LAG3, FBXO46, UBE2H, BBS2, JPT2, TMC7, TRIM54, RXFP1, RGS6, SIMC1, ARSG, GPRASP3, PENK, IGF2BP2, SIPA1L1, SLIT2, CRELD1, PDCD1,
MYL9, ARL14EP, MYH10, ANO3, ZNF316, KIF3B, JPH4, ATAD2B, KXD1, ALDH1B1, NNAT, NHS, PFDN2, CYFIP2, SFTPC, FMO2, PFN2, CCDC60, CNMD, GYG1, HELZ, NEU1, TBX15, GPR158, GPR83,
PRKCQ, KLHL1, PSMB10, KDM4C, TBPL2, CASQ1, BLOC1S1, GCNT1, LAT2, CCNJ, ATP5PO, SIX4, RPH3A, DOK5, ABCA5, CYP2U1, KAT6A, PKIG, DNA2, UNKL, MAN2A2, MYOT, SCD, CAPG, CACNG5,
PSMB9, FHL1, TGM1, TLCD4, MEF2D, EPN3, KRTAP4-9, GAD2, ANGPTL7, ZC3HAV1, NXPH1, RAI2, SCYL3, TTI1, TAFA2, FLACC1, OR2K2, LGI1, GRIA3, RNF152, FAM20C, PAX3, SEMA3C, MTX2, ASPNAT,
CCDC68, SLAIN1, TFDP1, ZC3H12C, PTGFR, TIMP3, IGSF1, MYLK4, ARL8A, DZIP1, ANKRD45, GLT6D1, CDS2, TRAF3, CTSK, OCEL1, TMEM179, PCK1, MAP1A, POLR2G, CEP126, FAM81A, TGFB2, PRLHR, P3H2,
POLR3H, ACTA2, MPZL2, GOLGB1, PCGF5, CD59, FSTL4, PTX4, CHRM3, BTBD1, MRPS35, TGM2, PRKRIP1, HLCS, SPINK4, PDGFD, SELENOT, ACTA1, TADA2B, CCN2, ARHGAP5, ENPEP, TMEM196, IL6ST, NELL2,
KIAA1143, IFIT2, SCN4B, GFRAL, MAN2B1

Decreased expression (222):
ABCA12 ABHD2 ACOT12 ACSM5 ACSS3 ADAM10 ADAM28 ADGRD1 ADRA1A AKR1B1 ALKBH3 ALKBH8 AMDHD2 ANTXR2 APOBEC1 ARC ARCN1 ARPC5 ASPG ATP6V0E2 ATP6V1E1 ATP6V1E2 B3GALT2 B4GALNT3 BCAT2
BCHE BOLL BPIFA2 CAMSAP3 CASP8 CCL24 CD300LD CDC50A CDH20 CENPF CEP295NL CEP83 CHMP1B CLCF1 CLEC9A CMIP COLEC12 COPRS CSF1 CTSC CTSF DHRS7C DLL3 DRC8 DSG2
EFNB3 EGF EGR1 EMILIN2 EMX2 EPB41L4A ERBB3 ESCO1 EXOC1 FBF1 FDFT1 FGF16 FHOD3 FMO5 FREM2 FUT1 G2E3 GABRG3 GADD45A GLUD1 GNB3 GPD1 GSTO2 GSTP1 HCN2
HJV HLA-DQB1 HLA-DRB5 HNRNPU HS3ST3A1 HSPA12B HTR7 IFT38 IGFALS INTS12 KCNV2 KIF18A KLHDC8A KRT35 KRT78 LAMA5 LARS2 LCLAT1 LCN2 LIX1 LMX1B LRRC1 LRRC69 LY6G6D MAGEA10
MCU MEP1A METAP1D MMP11 MMP12 MMP15 MS4A4A MSTN MYB MYH7B MYOCD MYRFL NDRG4 NEDD8 NPL NT5C3A NT5DC3 OAZ3 OGDHL OR13G1 OR4A5 OVOL2 OXSM PAH PAIP2B
PALM2AKAP2 PCDHB12 PCMTD2 PDE1C PDE3A PHKA2 PHKG1 PIN1 PLCD3 PLEKHA7 PLEKHF2 PLK1 PPIL1 PRKAB1 PRKACB PRPS2 PRSS55 PRUNE2 PSEN1 PSTK PTGDS PTGER2 PTTG1 RAB29 RAD51C
RALGAPB RASL10A RBM45 RHOT1 RNF207 RPL27A RPL4 RPL9 RPS26 RRAD RRAGB RRAGD RSL1D1 RSPH9 SALL4 SAMD4B SAR1B SARS2 SATL1 SCIN SERINC1 SERPINB8 SETDB2 SKAP1 SLC12A3
SLC29A2 SLC29A4 SLC37A2 SLC4A4 SLC5A1 SLX4 SMARCD1 SMIM5 SNTG2 SPMIP8 SPTBN1 SS18 SST STAT6 STRIP2 SYN3 SYNRG TAC1 TAS2R39 TBCCD1 TCF23 TECTA TIPIN TIRAP TLX3
TMEM176A TMEM234 TMEM39B TMPRSS13 TPGS1 TRMT5 TRO TRPC3 TWF1 UBE2B UBE2T UBQLN1 UBQLN3 USH1C VPS52 WASHC3 WDHD1 YARS2 ZGPAT ZNF341 ZNF395 ZNF691

Study: GDS4782
Link: http://www.ncbi.nlm.nih.gov/geo/query/acc.cgi?acc=GDS4782
